Organism: Homo sapiens
Source: Enrichr library LINCS L1000 Chem Pert
Set type: genes differentially expressed after treatment with a drug or compound
Resource: https://clue.io/

Up-regulated or higher (20):
- MAGOHB (mago homolog B, exon junction complex subunit)
- PTK2B (protein tyrosine kinase 2 beta)
- LIPA (lipase A, lysosomal acid type)
- GCAT (glycine C-acetyltransferase)
- CDHR1 (cadherin related family member 1)
- CDK6 (cyclin dependent kinase 6)
- SYNGR3 (synaptogyrin 3)
- ETHE1 (ETHE1 persulfide dioxygenase)
- AKAP9 (A-kinase anchoring protein 9)
- ABCA1 (ATP binding cassette subfamily A member 1)
- INHBE (inhibin subunit beta E)
- GMNN (geminin DNA replication inhibitor)
- DICER1 (dicer 1, ribonuclease III)
- GABRB3 (gamma-aminobutyric acid type A receptor subunit beta3)
- ERLIN1 (ER lipid raft associated 1)
- SMC1A (structural maintenance of chromosomes 1A)
- PMM2 (phosphomannomutase 2)
- PRLH (prolactin releasing hormone)
- LMX1B (LIM homeobox transcription factor 1 beta)
- CYP2R1 (cytochrome P450 family 2 subfamily R member 1)

Down-regulated or lower (27):
ABCC6 ADAP1 ADRB3 ASPH ATG9A CASP1 CCDC33 CCDC40 CD40 CD69 CDC25A CEACAM5 COLGALT2 CREB3L1 DCP1A DUSP3 DYNC2LI1 FLJ42627 GHR IL16 LHX1 LHX2 MAPK9 MPC2 MYL9
NALF2 NOP14-AS1

Gene set: CPC013 ASC 24H-BRD-K18163752-10.0
